CPC006 SNUC4 6H-px12-30.0
Homo sapiens, Enrichr library LINCS L1000 Chem Pert

Set type: genes differentially expressed after treatment with a drug or compound
Resource: https://clue.io/

Up-regulated or higher (79):
ABCA5, AOX1, AP1M2, APMAP, AQP1, ATP6V0A1, AURKA, BRD3OS, BTD, C11orf71, CACNB2, CALCRL, CCHCR1, CD24, CD80, CDC14B, CEP97, CLCNKB, CMAS, CPN2, CRBN, DICER1, DLEC1, DPY19L2P2, DSN1,
EDA2R, EI24, ENPP1, EPHA3, ETF1, FBXO24, FBXO9, H2BC8, HLA-DRA, HLF, HLTF, HSPA13, HTR5A, HUS1, INO80B, ITCH, ITGA4, KBTBD2, KCNH4, KCNK15, LDB3, LHCGR, LOC100508797, MAP2K2, MAP3K7,
MEIS3P1, MRPS16, MTCL1, NBR1, NCAPD3, NCR3, NET1, NEU2, NR0B2, NR3C1, NSUN6, OPLAH, OSBPL7, P2RY2, PHGDH, PNP, PPP1R13L, PPP1R14B, PTMA, RFPL2, RTN3, SYNRG, TADA3, TBP, TCP10L3,
TFB2M, THRA, TMEM230, ZNF329

Down-regulated or lower (63):
CD8A, ILK, PVR, DAXX, ABCF3, GLP1R, CPSF6, EHD1, GLRX, DCTN5, AK2, CYP3A43, CNPPD1, EIF1AX, BLK, DNTTIP2, SLC27A3, AKR1C1, ACO2, ATXN7L1, ETFB, GPX1, BLNK, CLN5, ARL6IP4,
ASGR2, BCKDK, GRID2, ZNF862, FKBP4, DSG2, ABCC3, CORIN, PAPPA2, PRSS23, BLOC1S1, SPATA6, APRT, HESX1, BABAM2, AHNAK, BATF, CD86, RAB27A, NR4A3, APEH, AP3S2, BRCA2, CHD3, UGDH,
FOXG1, APOC4, DSP, ELK4, AQP1, MMP2, CD55, SGCB, RPL23AP7, ASH1L, CLDN7, ATP6V1E1, BAIAP2
